Fosamprenavir
Homo sapiens, Enrichr library LINCS L1000 Chem Pert Consensus Sigs

Set type: genes differentially expressed after treatment with a drug or compound
Resource: https://maayanlab.cloud/sigcom-lincs/#/Download

Up-regulated or higher (247):
ABCA8, ABCG2, ABHD6, ACADVL, ACE2, ACLY, ACTA1, ADCY1, ADCY9, ADIPOQ, ADIRF, ADM, AFF1, AGR2, AGTR1, AKAP12, AKAP7, ALDOC, AMACR, ANGPTL2, ANKRD10, AOC1, APOBEC3G, APOD, AREG,
ASPA, ATP8B1, BATF3, BIN1, BIRC3, BMP2, C1R, C1S, C2CD5, CA12, CA2, CALCB, CALML4, CARD10, CAV1, CDC20, CEACAM5, CEP170, CGA, CH25H, CHRDL1, CILP, CITED2, CKM, CLEC11A,
CLIP3, COL10A1, COL14A1, COL5A2, COQ8A, CPM, CRISPLD2, CRYAB, CRYBG1, CSRP3, CXCL14, DAPK1, DCPH1, DES, DHRS2, DIXDC1, DNAJA3, DNAJC12, DPEP1, DUSP5, E2F2, ECM1, ECM2, EEF1A2, EIF1AX,
ELANE, ELP1, ENAH, ENO3, ERAP2, ETFDH, FABP4, FBLN1, FLT3, FSTL1, GAL, GALNT10, GAS1, GATA3, GBP2, GEM, GNG12, GPRC5A, GRK5, HBD, HEATR1, HELLS, HEPH, HILPDA, HIP1R,
HLA-F, HMG20B, HOXC6, HSDL2, HSPB8, HTATIP2, IGFBP5, IGFBP6, IL7R, IMPA2, IPO7, IRF8, IRS2, ITGA7, JPT1, KDM6A, KLHL41, KRT20, LAMA3, LAMB1, LGALS3BP, LHFPL6, LIMA1, LMNB2, LRP4,
LSM5, MALL, MAPT, MB, MBOAT7, MID1IP1, MMP11, MOCOS, MT1M, MTCL1, MTMR11, MYBL1, MYBPC2, MYH2, MYL1, MYL2, MYOT, NAV3, NDNF, NID1, NID2, NLGN4X, NNMT, NPY1R, NT5E,
NTS, OFD1, P4HB, PALLD, PCNA, PCSK5, PDK4, PDLIM5, PDZK1, PDZK1IP1, PFKM, PHLDA2, PLA2G2A, PLAAT3, PMM1, PPARG, PPP1R1A, PRKAR2B, PROCR, PSMB9, PTK6, PTPN13, RAB11FIP1, RABEP2, RASSF4,
RBM26, RBM34, RBM47, RBPMS, RCN1, RET, RHOB, RMND1, RNF11, RNF128, RPS6KA1, RRP12, RTN2, RUFY3, SALL1, SCGB2A2, SERPINB1, SERPINE2, SERPING1, SFRP1, SH2B2, SIRT3, SLC16A4, SLC19A2, SLC22A5,
SLC26A3, SLC30A1, SLC39A6, SLC3A1, SLC6A8, SLN, SMC1A, SORBS1, SORBS3, SPINK1, SPON2, SVEP1, SYNE2, TAGLN, TBX3, TFF1, TFF3, TGM3, THBS4, TIMP4, TLE2, TNC, TNFAIP6, TNNC2, TNNI2,
TNNT1, TOB2, TOX3, TPD52, TPM2, TPM3, TRIM22, TRPM4, TSPAN13, TSPAN8, TST, TTC39A, TTN, UBA1, USH1C, VPS13C, WNT5A, ZBTB16, ZBTB18, ZBTB20, ZNF160, ZNF611

Down-regulated or lower (248):
SPATS2L, PLCB1, VASP, AQP9, EML4, TRIM29, PDZD2, TRPS1, CEACAM8, MAGOH, EHF, LYN, ATP11B, SMAD1, ST6GALNAC2, FGL1, NXN, TACSTD2, TOX, VTCN1, IFITM3, MLF1, CD59, OXTR, EYA2,
ITM2B, MUC16, MAP1B, CCNB1, SNAI2, KCNJ2, CMC2, FCN1, SGCE, KRT7, FOXC1, KRT15, ADGRA3, NMU, CLEC7A, SLC2A10, GOLT1B, CDC42EP3, RIPOR2, UCP2, CPB2, SLC38A1, SOCS2, RAC1, NPR1,
HNMT, MECOM, KDM5D, PON3, MPPED2, RPS4Y1, ARF4, FPR1, SOX9, EIF1AY, TES, HLA-DQA1, PEG10, ITPKB, CAP2, GOLGA7, CXADR, MEIS1, CYP4F3, SSX2IP, FAM171A1, UBE2E3, GUCY1B1, TM4SF1, UQCRFS1,
CRABP2, SLPI, PLEKHM1, DOK5, MBOAT2, KYNU, DLK1, HPCAL1, KRT6A, ODC1, PPP2R2B, SOSTDC1, TRIB3, MBP, PRSS21, CHI3L1, ATP5F1C, BCL11A, EXT1, RELB, ATP2B2, SLC7A1, KLK11, NUAK1, DAZAP2,
MAP2K5, PLLP, SORL1, CEBPG, CD14, CPE, CLDN8, LTF, COCH, NFATC3, PIPOX, ROBO1, RIOX2, ENC1, DDX3Y, MYL12B, TRMT112, FGG, MAPK6, GNAS, ADGRL2, L1CAM, SC5D, CFB, MMP10,
CLDN10, GOT1, LCN2, MRPL15, WT1, CADM1, B4GALT5, PUF60, PTGDS, PEA15, S100A9, P2RY13, MAL, PEG3, CCL20, C3AR1, CKAP4, MMP8, SLC6A14, SSBP2, F5, ALDH3B2, SPOCK2, USP9Y, KLK5,
SST, GPN1, PPIF, RGCC, AKR1C2, CYP4B1, TSPYL5, S100A8, KRT5, KRT19, HEBP2, COL9A2, GUCY1A1, RPP38, ADAMDEC1, TAGLN2, MUC4, S100A2, RCN2, SELENOP, SMARCA1, NEBL, CEMIP, PSMF1, ZC2HC1A,
BTG3, ST6GALNAC5, S100A11, ARPC5, SPRY1, ESD, SLCO3A1, DSP, TREM1, MAGEA3, HEY1, SLIT2, ITGB1BP1, DSC3, IRF6, CTNND1, FOLR1, ANXA3, EGFL6, LPAR6, ISL1, ANOS1, GPNMB, FOXG1, CSTA,
FTH1, RELN, APOC1, AUTS2, HAMP, KRT14, CP, LITAF, KCTD12, LMO4, SLC27A6, CTBS, OXA1L, A2M, ARF3, WFDC2, TOR1A, SH3BP4, CCDC85B, GGH, NUPR1, MBD2, COX7A2L, DEFB1, PNOC,
CHODL, AHCY, DUSP2, ANXA1, GNG5, TIPRL, EMP1, REXO2, IFRD2, MDH1, IL1RN, BCAT1, UGT2B28, ACVR2A, PCP4, TDO2, SERPINA7, EMX2, IL1R1, GABRP, MOXD1, CX3CL1, DPYD
